# Genes Down-Regulated In HD Grade 2 Markers In Human Frontal Lobe (HG-U133A) GSE3790

Organism: Homo sapiens
Source: Enrichr library HDSigDB Human 2021
Set type: gene signatures collected for Huntington's disease research
Resource: https://www.hdinhd.org/

Genes (77):
- ARPP19 (cAMP regulated phosphoprotein 19)
- ATP2B2 (ATPase plasma membrane Ca2+ transporting 2)
- ATP6AP2 (ATPase H+ transporting accessory protein 2)
- B3GALNT1 (beta-1,3-N-acetylgalactosaminyltransferase 1 (Globoside blood group))
- CAMKK2 (calcium/calmodulin dependent protein kinase kinase 2)
- CIRBP (cold inducible RNA binding protein)
- CNTN1 (contactin 1)
- CRH (corticotropin releasing hormone)
- CYP26B1 (cytochrome P450 family 26 subfamily B member 1)
- DHRS11 (dehydrogenase/reductase 11)
- DSTN (destrin, actin depolymerizing factor)
- DUSP6 (dual specificity phosphatase 6)
- ETV1 (ETS variant transcription factor 1)
- FGF12 (fibroblast growth factor 12)
- FOXP1 (forkhead box P1)
- GABRD (gamma-aminobutyric acid type A receptor subunit delta)
- GABRG2 (gamma-aminobutyric acid type A receptor subunit gamma2)
- GAD1 (glutamate decarboxylase 1)
- GAS7 (growth arrest specific 7)
- GDAP1 (ganglioside induced differentiation associated protein 1)
- GLS (glutaminase)
- GMFB (glia maturation factor beta)
- GNB5 (G protein subunit beta 5)
- GUCY1B1 (guanylate cyclase 1 soluble subunit beta 1)
- HSPA8 (heat shock protein family A (Hsp70) member 8)
- IDS (iduronate 2-sulfatase)
- ITFG1 (integrin alpha FG-GAP repeat containing 1)
- ITPR1 (inositol 1,4,5-trisphosphate receptor type 1)
- KIFAP3 (kinesin associated protein 3)
- LAPTM4B (lysosomal protein transmembrane 4 beta)
- MAP2K4 (mitogen-activated protein kinase kinase 4)
- MSANTD3-TMEFF1 (MSANTD3-TMEFF1 readthrough)
- NCALD (neurocalcin delta)
- NEFL (neurofilament light chain)
- NRCAM (neuronal cell adhesion molecule)
- NREP (neuronal regeneration related protein)
- NSG1 (neuronal vesicle trafficking associated 1)
- NUDT21 (nudix hydrolase 21)
- PAFAH1B1 (platelet activating factor acetylhydrolase 1b regulatory subunit 1)
- PAK1 (p21 (RAC1) activated kinase 1)
- PCP4 (Purkinje cell protein 4)
- PCSK1 (proprotein convertase subtilisin/kexin type 1)
- PEG3 (paternally expressed 3)
- PGK1 (phosphoglycerate kinase 1)
- PREPL (prolyl endopeptidase like)
- PRPS1 (phosphoribosyl pyrophosphate synthetase 1)
- RAB5A (RAB5A, member RAS oncogene family)
- RAB6A (RAB6A, member RAS oncogene family)
- RAB6C (RAB6C, member RAS oncogene family)
- RAB6D (RAB6D, member RAS oncogene family)
- RASGRF1 (Ras protein specific guanine nucleotide releasing factor 1)
- REEP5 (receptor accessory protein 5)
- RGS4 (regulator of G protein signaling 4)
- RNF14 (ring finger protein 14)
- SCAMP1 (secretory carrier membrane protein 1)
- SCG3 (secretogranin III)
- SH3GLB2 (SH3 domain containing GRB2 like, endophilin B2)
- SST (somatostatin)
- SYNJ1 (synaptojanin 1)
- SYT1 (synaptotagmin 1)
- TAC1 (tachykinin precursor 1)
- TMEFF1 (transmembrane protein with EGF like and two follistatin like domains 1)
- TMEM14B (transmembrane protein 14B)
- TMEM14C (transmembrane protein 14C)
- TMEM14DP (transmembrane protein 14D, pseudogene)
- TMEM14EP (transmembrane protein 14E, pseudogene)
- TOLLIP (toll interacting protein)
- TRIM23 (tripartite motif containing 23)
- TTC3 (tetratricopeptide repeat domain 3)
- TUBB2A (tubulin beta 2A class IIa)
- TUBB2B (tubulin beta 2B class IIb)
- UQCRC2 (ubiquinol-cytochrome c reductase core protein 2)
- VAMP1 (vesicle associated membrane protein 1)
- VDAC1 (voltage dependent anion channel 1)
- VSNL1 (visinin like 1)
- YWHAE (tyrosine 3-monooxygenase/tryptophan 5-monooxygenase activation protein epsilon)
- YWHAZ (tyrosine 3-monooxygenase/tryptophan 5-monooxygenase activation protein zeta)

Study: GSE3790
